# Increased/decreased resistance to virus in Vero-E6|VERO C1008, Virus: MERS-CoV T1015N

Organism: Chlorocebus sabaeus
Source: BioGRID ORCS
Library: CRISPRn Targeted Library (Flynn, 2021) (CRISPRn, knockout, Cas9)
Format: Pool, positive and negative selection
Genes scored: 1345
Analysis: Delta Z scores
Hit criterion: Score.1 (Z-score) < 0.0 AND Score.2 (FDR) <= 0.001 OR Score.1 (Z-score) > 0.0 AND Score.2 (FDR) <= 0.001
Study: Flynn RA (2021), PMID 33743211

A custom mini-pool library was used that targeted 1,331 SARS-CoV-2 interactome proteins to screen for factors that impact virus-induced cell death. The viral screen identified genes that confer resistance (pro-viral) or sensitization (anti-viral) when targeted by sgRNAs. These are indicated by a positive Z-score for enrichment (pro-viral genes knocked out) or depletion (anti-viral genes knocked out), respectively, with a conservative significance threshold of  FDR =< 0.001.

Hits (651):
DPP4 CTSL NF2 SMARCA4 SLC30A1 CNOT11 RAB6A PTBP1 NUFIP2 MBNL1 TCERG1 TPM4 TPM3 ZFR ATXN2L PTPN1 NHERF1 LSM12 S100P LUC7L2 ADAR ACAT2 TMEM209 FAM50A SPATS2L
GNB1 IDH1 ASS1 AHSA1 TNNT3 AHCY LOC103226928 HNRNPC GIGYF2 THRAP3 DNAJB1 PYM1 PRDX2 PRPF38A NCBP3 LARP4B HIBCH HNRNPLL ARHGAP5 AIP CUL3 CSNK2A1 CAP1 RDH11 MYOZ1
ACTN3 NIPSNAP2 PDS5A STRBP TUBB6 GPD1 PQBP1 TMEM40 KLHL41 DSC1 RBM14 SET CDV3 RCOR2 PURA KLHL17 BCAM FYTTD1 RPL22 PLIN3 EPPK1 PCBP2 HNRNPH2 EIF3J PLEC
ME2 DERL2 HAT1 ATP5F1C RAB8A PHGDH RNF213 RAB5B EIF3G KHSRP RBM47 MAP4 NUDT5 RPL12 KLC1 WDR5 RBM12B SRSF9 DDX17 NUCLEOLIN PRPF40A MLF2 ARF3 ATP5PD MRPS7
EIF4A3 RPL37A YARS1 TUBB2A LOC103218526 ESYT1 GANAB APOBEC3G PHB1 RPL5 LMNA SF1 FABP5 ARIH2 WBP11 LMAN2 RRM1 HSPA8 ALDH1A3 CHD1L IPO5 MAP2K2 IGF2BP3 GOLPH3 HSD17B4
YWHAE AGR2 CDK5RAP1 TUBB3 RPN2 RTCB DHCR7 NUDC ADSL MICALL1 RPL15 DSG1 RPL23 GOT1 ALKBH5 AKAP8 RARS1 PNO1 KRT18 PSMA6 DMD HNRNPUL2 GLRX3 WARS1 RPL23A
STT3A CPOX VASP PIP RPL13A TUBB2B MRM2 TMEM109 PRRC2A RNH1 NAP1L1 EEF1A2 SOAT1 SMG6 MYH9 ATP5PB FARS2 DDX47 DAD1 DDX21 RHOA CDC37 RPL29 RAB10 GDI1
MYOM2 CHMP2A HNRNPA0 MAPK1 LETM1 ACE2 YWHAG GLRX5 PSMA4 METAP2 PAFAH1B3 DSC3 SMS BCKDHB DTD1 GIPC1 ACTR2 TBCD IMPA2 SERBP1 IDI1 AP3M1 EDC4 HNRNPDL TRAM1
RAB7A MSH6 TJP2 EIF4G3 DERA MYH10 KTN1 PRDX6 FIP1L1 LONP1 GSTO1 HUNK FXR1 AARS1 SLC25A6 MYBPC2 TECR DNAJA1 RPL19 ETF1 SF3B2 NAP1L4 PFKP AK3 AP1M1
SCIN TRIM25 PGAM2 RPL14 HBB IPO7 ISCA1 DDX6 NCAPD2 USO1 SBDS BLVRA NME6 COASY ANP32E CPSF4 RAN EIF4H EIF3L SEC61B WDR33 MYOF SNRPF ALDH9A1 PGK2
EIF5A BTF3 AQR PDIA4 PRDX1 CCAR2 CNN2 IPO9 RHOC CHCHD2 PSME1 ABCF1 CCS HACD3 H3C15 PTCD3 CRYZ MRPS5 UBA2 REEP6 EIF4G1 RAB11A PKN2 GATB HNRNPK
MRPS26 ARL1 CDK18 DDX1 ZC3H4 ZSWIM8 CKAP5 CCT6A TCP1 MCM2 QARS1 SRSF4 SMU1 CLIC4 PYCR2 PSME3 RPN1 ACTC1 PAPOLA DPYSL2 EEF1G GCN1 SRSF7 RBM8A NCOA5
RPL28 PNN RPS2 KIF13B DHX9 NOMO1 COPB2 IGBP1 TAF15 G3BP1 YTHDC1 SF3A1 RBMS1 PTGES3 MMAB SAP18 PSMD14 SNRNP200 MVD BCAT2 COPZ1 CKB SRSF12 SRP72 KHDRBS1
HNRNPM USP10 PCYT2 EIF3A SMC4 OXSM METAP1 PPP2R1A DDX39B DNAJC7 CCDC47 LUC7L3 RPL30 PCBP1 RPL18A RBMXL1 LOC103225268 RPL8 MAP1B PPP1CA EIF3I RPL10 DDX50 MYADM ARPC4
CPSF1 TXN RAD23B STOML2 NAPA SNRPE BZW1 DTYMK SNRPA1 FAM120A RBM39 DDI2 GEMIN5 PSMD13 ACAA2 ATP2A2 RPS16 CHMP4B TGM2 RBM45 LOC103225480 RPS27A RBM22 RPS28 C1QBP
QRSL1 RPL7 HSPH1 XPO1 FDPS CHORDC1 PRKAR1A AGO2 RPS13 DDX23 UPF1 PSMC1 IGF2BP2 NCBP1 SAE1 SMG1 LOC103238357 DUT LOC103231469 IST1 TMEM33 PARP1 PRKAR2A ACIN1 SNRNP70
HBS1L EIF3B RPL26 TRMT10C LMNB1 PRPF19 RPL24 RBBP4 RARS2 PEBP1 DCTN2 RPS6 ERAL1 IMPDH2 103228777 ALYREF RUVBL2 PSMA7 UBE2L3 ACTG1 DNAJA2 SYMPK HNRNPA3 WDR12 SRSF5
RPS8 PGD ARHGAP23 HIRA DDX42 TARS2 YLPM1 RPA1 PSMD3 SNRPB2 RPS12 LARS1 RPLP0 RAVER1 PRPF8 TUBB CLUH KPNA2 LOC103238262 EEF1A1 ACTR3 DNAJC9 DDX5 DDX18 MRPL12
MSI2 MRPL38 NMT1 RPS25 THOC2 SIRT3 PPA1 RBM25 PLRG1 TRMT112 EIF2S1 RPS10 RPS20 NDUFAF3 CLTC EIF6 MIPEP EXOSC6 HNRNPU ARCN1 SYNCRIP UBR4 LRBA TWF1 CAPZB
EIF4A1 PA2G4 XRN2 RNY3 TMED10 HNRNPH3 SRSF11 RPS4X DNLZ FARSB ATIC HARS2 SSBP1 CDC40 MAT2A MCM5 ERH NLE1 RPL3 DHX38 CCT7 CCT2 UBE2M SRSF10 EEF2
PPP4C UMPS PFN1 PSMD4 CSDE1 STX7 MRPL37 CSK RPS19 CAND1 RPL11 DDOST TRIM28 MARS1 TXNRD1 NONO RBFOX2 NPM1 RNY4 PPP1CB RPS15 CSTF3 LDHB GPKOW EFTUD2
BCCIP DDRGK1 LRRC47 LOC103216195 UBE2N NDUFS8 VTA1 OTUB1 EIF3C NDUFS2 PSMD7 GSPT1 CPNE3 PSMD2 USP14 SRSF1 SMC2 MDN1 ACTN4 AASDHPPT TUBA1A ATP5F1A SRSF6 DARS1 DNM2
DDX3X CYB5B ILF2 SF3B1 SMG8 HSPA5 G6PD PRP4K TOMM70 COPA VCL U2AF1 PUM1 MTOR MCM7 SNRPD1 DHX15 DAZAP1 AP1G1 SRSF3 MTREX PUF60 LOC103219957 PPP1R7 VARS1
RPL9 DYNLL1 MCM4 PHB2 RPS17 PGK1 ELAVL1 RANBP1 SF3B3 TPI1 RANGAP1 SF3B4 SNRPD2 SLC25A1 PSMD12 MRPL11 ADRM1 UBA1 NSFL1C HSD17B10 YBX1 SARNP PSMA1 POLR2B SARS2
GARS1 NAA15 BUB3 SNRPD3 CNOT2 EIF1AX LOC103230584 PSMB3 DLST EEF1E1 EIF5 HMGCS1 DNMT1 MRPL24 CCT3 TARDBP NSUN4 RPL13 CDK2 BAZ1A CTPS1 GMPS MAGOH EIF2S3 P4HB
CPSF2 USP5 USP7 GFPT1 UHRF1 RNY1 MATR3 PSMA3 CAD FEN1 PSMC5 PELO HELZ PSMB5 RPS11 VCP PSMC4 EIF4E FKBP1A UBA5 TUBA1B NARS1 CDK6 PSMC2 PABPC1
RPL34

Cells: Vero-E6|VERO C1008 (African green monkey kidney cell line)
Setup: Virus Exposure, 7 Days, Virus: MERS-CoV T1015N
Phenotype: response to virus
